Gene set: KCNN4 knockdown 96h HCC515
Species: Homo sapiens
Database: Enrichr library L1000 Kinase and GPCR Perturbations
Set type: genes differentially expressed after knockdown, knockout, mutation or overexpression of the named gene
Resource: https://clue.io/

Up-regulated or higher (300):
AAGAB, AANAT, ABCD2, ACAP2, ADAM3A, AFG2B, AGBL3, AGO4, AIFM1, ALDH18A1, ALG5, ALLC, AMELX, ANKRD49, ANXA2P1, ARHGEF15, ASIC3, ASXL1, ATP12A, ATP2B3, ATP6V1D, ATPAF2, AURKC, BCL9, BEAN1,
BET1L, BMP1, BRPF1, C2CD2L, C2orf42, CA5A, CACTIN, CADM4, CARS1, CASP2, CCDC57, CCT8L2, CCZ1, CD36, CD40LG, CDC14B, CDH7, CDK1, CDK13, CDKN2D, CEP131, CFAP20, CFAP298, CHRNB4, CHST11,
CHST3, CLASRP, CLCA2, CNGB3, CNP, COL4A4, COPE, COX17, CPS1-IT1, CPT2, CRHR2, CSNK1G1, CX3CL1, CYB561D2, CYB5R4, CYBC1, CYTH3, DCPS, DEF8, DENND4A, DLL3, DLST, DNAJC7, DOCK5, DPEP2,
DPY19L1P1, DRD3, DSC2, DUSP14, EDF1, EGOT, EIF3J, EIF4G1, ELMO2, EMD, EML3, EPHB6, ERCC4, ERP44, ESPN, ESRRB, EVI5, FAM106A, FAT1, FDXR, FRYL, GABRA2, GCM2, GET3, GLRA3,
GOLIM4, GON4L, GPATCH8, GPR4, GTF2E2, HCRTR1, HEXA-AS1, HHLA2, HMGB1, HNRNPAB, HNRNPH1, HRH3, HSPB1, HTR6, ICOS, ID2, IL12RB1, IL16, IMP4, INHA, INTS12, IP6K1, JAK3, KANSL3, KCNA4,
KCNAB3, KCNC3, KCNH4, KIF26B, KLHL18, LARP7, LDLRAD4, LENEP, LGALS2, LIMD2, LINC01711, LIPE, LOC100130741, LOC1720, LOC57399, LPCAT3, LUC7L3, MAGED2, MAGI1, MAIP1, MAK16, MAP2K5, MAP4K1, MAPKAPK2, MAST2,
MCPH1, MED15, MEPE, MIR600HG, MMADHC, MRPL22, MTA1, MTR, MYH9, MYRF, MYT1, NADSYN1, NDST1, NFATC2IP, NKAPD1, NKX2-1, NLRP1, NPM1, OBP2A, OGA, OR3A2, OSBPL2, P2RX7, PAN2, PAPOLB,
PAPPA2, PAX1, PCBD1, PCDHB12, PCDHGA9, PDE6C, PDE6G, PDIA5, PDYN, PEG10, PF4, PHKA1, PIEZO1, PIK3R3, PIKFYVE, PKM, PLA2R1, PLCL1, PMPCA, POU3F4, PPIF, PPP1R8, PRDM10, PRF1, PRKRA,
PSKH1, PSMB1, PSORS1C2, PTGER3, R3HCC1, RAB35, RAB9BP1, RAD21L1, RALYL, RARB, RASA4, RASGRP2, RBM22, RELB, RFPL1, RNF122, RNF31, RPH3AL, RPL23AP32, RRM1, SAP30L, SEC24D, SELL, SEMA3D, SEMA4G,
SEMA7A, SFI1, SFRP5, SGK2, SIK3, SIRT3, SLC1A4, SLC25A16, SLC27A5, SLC4A10, SLC66A3, SLC7A11, SLCO1C1, SMIM2, SMIM7, SNX24, SOS2, SRCAP, SRSF1, STX2, SUB1, SULT2B1, SUN1, SYCE1L, SYT2,
TBC1D12, TBC1D19, TBC1D8B, TCF3, TCF4, TEX12, TGM4, THY1, TIMM23, TLX1, TNFAIP6, TNFSF12, TNK2, TNNT2, TPP2, TRA2B, TRADD, TRBC2, TRIM33, TRIP4, TRMO, TRPV5, TSNAXIP1, TTTY2, UBE2D1,
UBXN7, UFSP2, ULK2, USH2A, USO1, VAX2, VCPIP1, VENTXP1, VPS13C, WDR55, ZBTB20, ZBTB33, ZBTB48, ZFAND3, ZIC4, ZNF142, ZNF143, ZNF195, ZNF200, ZNF253, ZNF407, ZNF442, ZNF45, ZNF506, ZNF674

Down-regulated or lower (300):
TRMT11, GART, HBBP1, SYNJ2BP, VPS26C, SNRPC, LAMA1, IFNB1, HOXB5, DICER1, CRHR1, DVL2, TPM2, RPS6, H6PD, TEX261, RBBP6, OR2H1, AAAS, PRPH2, PLEKHH3, WNT10B, PSG9, H1-1, ZFR,
CLCNKB, OR3A3, BAGE, TK1, SCML2, GNAT1, SIRT6, TBX4, BDKRB1, TMEM238L, PHF24, GABARAP, KIAA0319L, GSK3B, HIPK1, PDX1, CCL27, ATG7, TRBV10-2, NRCAM, ETV2, MFSD11, CACNA1F, NR2C2, CAV3,
VPS45, MFN2, FOXA2, KRT38, H3C6, CDC42EP2, F2RL2, AP4S1, TIMELESS, RUNX1, ZSCAN26, GPALPP1, HUNK, C2CD5, AGMAT, PHLPP2, S1PR1, DPH5, IL36R, MYL4, ABI1, KLHDC2, H4C8, PRMT8, NEMP1,
LRTM1, HSPA4, SEC14L5, IL33R, GMNN, CHRNA4, MZT2B, ZNF160, ACTR1A, JPH3, ATP8B1, EPHA4, CST8, PPP1R11, NOC2L, TDP2, LLGL1, C3orf36, ATXN3, IL1RAPL1, ZNF410, CCS, HOXA11, FBXW12, MOBP,
MBOAT7, H2BC5, GJB1, SLC39A8, ARAF, MRPS12, DPEP1, PCDHA5, ADA, TEX13B, XPNPEP3, MEG3, RBPJ, ZNF721, FKBPL, C21orf91, NLRP3, SLC13A4, SPHK2, TLE1, GPATCH4, NEURL1, PRKACG, DOC2B, POMGNT1,
AKAP9, CFHR2, VEZT, LOC100294145, MVK, PHLPP1, NTN3, RCL1, PSG6, NUDT3, TTR, B3GALT4, HAND2, PHKG2, MCOLN3, OGG1, NDC80, CHRNE, PSG4, IER5, BOK, BTN2A3P, DTX3, RAC2, RPL22,
LIG4, FOXRED2, NTNG1, AKAP13, TNNI2, OR7E19P, HEATR1, SERPINA10, XYLB, RBBP9, NOS3, PRRX2, SLC9A5, KLK10, PKLR, GPRIN2, SPTLC2, TAF6L, CDH8, HSPB6, PTBP2, ARR3, TBX1, RAB3IL1, AVPR2,
CRYBA2, ZNF821, GRTP1, PRKY, OSTM1, SIRT5, H4C5, ZNF79, RBM10, S1PR2, NCOA6, IL17RC, TRAIP, ST14, GNPDA1, BRIX1, RPS3, NXF3, PLTP, CD3E, KMT2D, STAG1, SIGLEC8, GIPR, PRR34,
IER2, TUB, KCNE1, MYL2, MOSPD3, ACO2, PPP6R2, ULBP1, NUP133, NGRN, PXN, CES2, FPR2, ZNF557, RNF8, ZSCAN2, SEMA4F, GREB1, SSTR1, CRYBA4, CHMP5, SCN2B, SLC38A10, STOML1, NSL1,
PRKACA, CASQ1, ARSB, NT5DC3, PI4K2A, SLC25A40, NOS2, KCNC2, NEK1, HMGN2, CASQ2, FARSA, PEX10, CT55, AKAP6, LRIT1, FGF8, GATB, H4C7, STK4, ARSD, DPF3, PDE4DIP, VASH2, MEA1,
EIF2B2, KRT32, SPRED2, DDOST, THBD, PLAG1, FGFR2, C9orf40, BTRC, NR2F6, HIF1AN, SKIC3, SYTL2, PHLDA2, RAB27B, KCNB2, STRN, MT4, ACKR4, HSP90B1, CNGB1, CYP2R1, SLC5A5, CD44, TCP10L3,
MC1R, GPR143, L2HGDH, KHK, DNPH1, FAM184A, EXD2, H2BC11, C13ORF41, NSMCE4A, KRT35, MAPK14, TRPM2, PSG2, PIK3R2, TOP3A, HACD3, CMAS, PBX2, PYY, DIP2A, PLA2G12A, PSMD2, CLDN11, GTF2F2
